Dual Hdmx Hdm2 Strategy GSE99255 1
Homo sapiens, Enrichr library RNAseq Automatic GEO Signatures Human

Study: GSE99255
Set type: genes differentially expressed between conditions of a GEO RNA-seq study

Up-regulated or higher (250):
ABCC6, ABHD4, ACER2, ACTA2, ADA, ADA2, ADAMTS14, ADCY9, ADRB2, AEN, AGRN, ALDH3A2, AMZ2, AMZ2P1, ANKRA2, ANKRD20A11P, ANKRD20A5P, ANKRD65, APOBEC3C, ARHGEF3, ASCC3, ATG16L2, ATP9A, AXL, BAX,
BBC3, BLNK, BLOC1S2, BP-21264C1.1, BTBD19, BTG2, BX004987.1, C10orf55, C11orf24, C1RL, CASTOR1, CCDC85C, CD70, CDKN1A, CEL, CIC, CLCA2, CLDN15, CMBL, COL5A1, COQ8B, CSPG4, CSPG4P13, CTTNBP2NL, CUEDC1,
CX3CR1, CXCR2, CYFIP2, CYGB, CYP4F2, CYRIA, CYSRT1, D2HGDH, DCP1B, DDB2, DDIT4, DENND2D, DENND6B, DGKA, DGKQ, DLG5, DNAI3, DNM1P51, EI24, EPHB3, EPS8L2, FAM117A, FAS, FAT1, FBXO22,
FCAMR, FDXR, FIS1, FLYWCH1, FNDC9, FOSL1, FRMD4A, FTOP1, FXYD2, GADD45A, GAMT, GDF15, GLI4, GPC1, GPX1, HSPG2, IER5, IGFBP7, IL12A, IL21R, INKA2, IRAG2, ISCU, ITGAL, ITGAM,
ITPKC, KDM4A, KNDC1, LAPTM5, LHX4, LIF, LIN7A, LMNA, LOXL4, LRRC25, MAMDC4, MAP4K4, MDM2, MGRN1, MIB2, MMP14, MR1, MRPL49, MXD4, NADSYN1, NCF1, NCF1B, NCF1C, NDUFAF8, NECTIN4,
NEK8, NIPAL3, NOS1AP, NOTCH1, NPTXR, NTPCR, NUDT18, ORAI3, P2RX3, PADI4, PCNX2, PGPEP1, PHLDA3, PHLDB3, PHPT1, PIDD1, PIK3R3, PLAU, PLEKHF1, PLEKHG1, PLEKHG3, PLK2, PLK3, PLPP7, PLXNA2,
PLXNB1, PLXNB2, PLXNB3, POLH, POLL, PPFIA4, PPM1D, PRAG1, PRCD, PRF1, PRKAB1, PRKAB2, PRKX, PRKY, PRMT7, PTGFRN, PTPN3, PTPRO, PXT1, RAD52, RALGDS, RAP2B, RETSAT, REV3L, RGL1,
RINL, RNF19B, RNF19BPY, RP11-1281K21.1, RP11-241F15.7, RP11-264F23.1, RP11-392E22.9, RP11-467J12.4, RP11-611O2.3, RPL23AP53, RPL23AP82, RPS27L, RPS6KA1, RRM2B, SAPCD1, SCHIP1, SCRIB, SERINC2, SESN1, SESN2, SH3TC1, SIDT2, SIPA1L2, SLC28A3, SLC2A1,
SLC35E2B, SMPD3, SMTN, SNAI3, SNX18P12, SNX18P26, SNX18P3, STAT2, STK10, STK11, SULF2, SYTL1, TANC1, TAP1, TCP11L1, TGM5, TIGAR, TLR6, TM7SF3, TMEM116, TMEM229B, TMT1A, TNFRSF10B, TNFRSF10C, TNFRSF10D,
TNFSF9, TOB1, TP53I3, TP53INP1, TREM2, TRIAP1, TRIB1, TRIM22, TRIM32, TRIM66, TRIP6, VENTX, VWCE, WASH2P, WDR59, XPC, ZC3H12D, ZFP57, ZFP90, ZFPM1, ZMAT3, ZNF337, ZNF561, ZNF79, ZNF846

Down-regulated or lower (250):
AC011043.1 ADAMTS1 AHCTF1 ANKRD36 ANLN AP3M2 ARGLU1 ARHGAP11A ASAP2 ATAD2 ATAD5 ATP2B1 AUNIP BAG5 BARD1 BAZ1A BAZ1B BEND3 BLM BRCA1 BRIP1 BRIX1 C4orf46 CACYBP CASP2
CASP8AP2 CCDC59 CCNA2 CCNE1 CCNE2 CDC25A CDC45 CDC6 CDC7 CDCA5 CDCA7 CDK2 CDK5R1 CEBPG CEBPZ CENPM CENPN CENPQ CENPU CEP152 CHAF1A CHAF1B CHD1 CHD7 CHEK1
CHRNA5 CIP2A CLSPN CNKSR2 CSPP1 CTD-2369P2.12 CTDSPL2 DBF4 DCLRE1A DCLRE1B DDIAS DDX21 DEGS1 DEK DENND6A DIS3L DNA2 DNAJC9 DONSON DSCC1 DSN1 DTL E2F1 E2F2 E2F8
EMC3-AS1 ESCO2 EXO1 EXOSC9 EZH2 FAM111A FAM133B FAM222A FANCI FBXO5 FEN1 FGF9 FIGNL1 FKBP5 FLT1 GFOD1 GINS2 GINS3 GMNN GMPS GPRIN1 HASPIN HAUS6 HAUS8 HEG1
HELLS HIVEP2 HK2 HLTF HNRNPF HSPA14 ICMT ING1 ITPRIPL1 IVNS1ABP JADE1 JPT2 KCNK5 KCTD15 KIF11 KLF11 KLF16 KLF3 KLHL23 LIN9 LRP8 MACIR MAK16 MAPK6 MASTL
MCM10 MCM2 MCM3 MCM4 MCM6 MCM8 MCMBP MFHAS1 MIS18BP1 MMS22L MND1 MPHOSPH10 MSH2 MSH6 MTFR2 MYO19 NAA16 NAF1 NAMPT NASP NCAPG NCAPG2 NCAPH NEMP1 NET1
NETO2 NIP7 NR1D2 NUF2 NUP153 NUP35 NXT1 OBI1 ORC1 ORC6 PALS2 PAQR4 PASK PAXIP1 PHF3 PLCXD1 PLK4 POGK POGLUT3 POLD3 POLE2 PPIG PPP4R1 PRIM1 PRKD3
PSIP1 PSMC3IP PSMG1 PTX3 RAD1 RAD18 RAD51 RAD51AP1 RAD54B RAI14 RBBP8 RBL1 RFC1 RFC4 RFWD3 RIF1 RP11-173A8.2 RP11-618P13.1 RRM2 SDC4 SGO1 SGO2 SH2D4A SHCBP1 SKA3
SKP2 SLBP SLC27A2 SLC38A1 SLC7A1 SLCO4C1 SLFN11 SMC2 SMC3 SMC6 SSX2IP STC2 STIL SYNCRIP TACC1 TAF4B TCF19 TECRP1 TIPIN TLCD3A TMEM97 TOPBP1 TOPORS TRIM24 TRIM36
TRMT10C TRMT6 TXLNG UBE2T UBR7 UHRF1 UNG USP1 USP12 USP37 VKORC1L1 WDHD1 WDR76 WEE1 XRCC2 YWHAH ZBTB2 ZGRF1 ZIC5 ZMYND19 ZNF354B ZNF367 ZNF639 ZNF850 ZNRF3
